Organism: Homo sapiens
Source: Harmonizome dataset LINCS L1000 CMAP Signatures of Differentially Expressed Genes for Small Molecules
Set type: small molecule perturbation
Association: gene-small molecule associations by differential expression of gene following small molecule perturbation
Measurement: gene expression by L1000 assay

Increased expression (3):
IL32, ATP6V0E2, CD44

Decreased expression (4):
- CKAP4 (cytoskeleton associated protein 4)
- CTNNAL1 (catenin alpha like 1)
- SDC1 (syndecan 1)
- F2RL1 (F2R like trypsin receptor 1)

Gene list: BRD-K68407802_KIN001-055_A549_24_h_1.11_um
